Gene list: AE-64-IK64_1uM
Species: Homo sapiens
Database: Harmonizome dataset NIBR DRUG-seq U2OS MoA Box Gene Expression Profiles
Description: Dose=1uM (Novartis)
Set type: drug perturbation
Association: gene-drug perturbation associations by differential expression of gene following drug perturbation
Measurement: gene expression by RNA-seq

Increased expression (6):
- PPDPF (pancreatic progenitor cell differentiation and proliferation factor)
- RPL28 (ribosomal protein L28)
- OSCAR (osteoclast associated Ig-like receptor)
- RPS12 (ribosomal protein S12)
- RPS17 (ribosomal protein S17)
- ATP6V0B (ATPase H+ transporting V0 subunit b)

Decreased expression (1):
HOXC11
